# KIF14

Organism: Homo sapiens
Source: CM4AI KOLF21J CRISPRi Gene Perturbation Atlas, Harmonizome

Up-regulated genes (276):
EZHIP, CCP110, NPR1, APBB1IP, FAM240A, BMP8A, CYP3A4, C11orf91, TARS2, ABCG8, CHRNB4, CSTA, TPPP3, PABPC1L2B, POMC, ELMOD3, TMIGD2, SLC9B1, TNS4, MTCP1, TNFSF13, ERO1B, TEX48, CHCT1, APOA1,
LRRC3, SPAG8, GSTM5, C11orf52, FBXL22, TTC9B, TRIM55, C10orf67, RSPH6A, YIPF7, SLCO2B1, ARSI, TMEM221, PNLDC1, USP46, HLA-G, PLEKHG7, COL7A1, CLCF1, SRSF10, CATSPERT, GLDC, CD38, STAMBP, ATP10B,
LOXL4, ANKRD63, ADAM20, FMO2, CCNP, GPAT3, HIGD1B, CXXC5, RSL24D1, GATAD2B, C11orf87, SMIM45, APLN, SLC16A11, SDR16C5, HEY1, CCR4, SYNDIG1L, PPP1R13L, HSD11B1, DIRAS2, PCDHB14, COMP, AQP8, ABHD1,
GAD1, FGF4, IL18R1, F2RL1, ITGB5, NECAP1, S100A1, CCDC13, CDH13, CYS1, C16orf96, MLN, EFNA1, SYT5, GNAO1, C6, LRFN1, IZUMO4, FRMD7, CYP7A1, TAF7, STRIT1, TTC16, VSIG10L2, ZNF597,
RBM24, SPX, BATF, WASF1, SPATA25, AGAP2, ADRA1B, KIF19, ARHGAP40, TRIM60, NEDD9, VWA3A, OPRK1, KLHL24, CCDC166, ADGRG1, ELL3, PTPRB, PGBD4, SPACA7, AQP7, NEUROD1, LCN2, RRP7A, DLEC1,
ADAMTS18, SLC6A3, CHI3L2, SPINT4, MET, SCGN, NDUFAF1, AP1S2, GTPBP2, LAMA4, PEAK1, TAF4, CNTNAP4, ZFP42, PPP1R14D, KCNA7, ATP2B2, CPEB3, GDPD3, DYDC1, SIM1, KHDRBS1, ZNF441, TAFA3, TMIE,
HSF1, RASGRF1, PVALEF, NDST4, TP63, CYP4B1, SLC28A1, DMRTB1, RNF25, ROS1, TLDC2, CLC, REP15, SDE2, HYPK, CAPN14, MVP, CERS5, ZFP41, C2CD4D, GUCY1A2, SP9, CACNA1I, TNFRSF18, TOR4A,
PNPLA2, C7orf33, GCOM1, KLF4, CCDC63, RAMACL, CFAP97D2, VWA5B2, CELA3A, IGF2BP1, PIN1, ZNF292, FRMD1, VENTX, CBX8, DQX1, RGPD4, CDCA5, UBQLN4, PCDHGB2, EIF2AK3, RUFY3, MAGEA4, CETP, PLA2G5,
GFM1, CATSPERH, ASB9, IGDCC3, LTC4S, IFIT1B, HMGCS2, C17orf107, C7orf25, DENND6B, POLR2I, TAS2R13, AHNAK2, OPTC, SPON2, DMBX1, BDKRB2, TMOD4, BMP5, MARF1, RAD21L1, FAM163A, NUTM2F, CNR1, GGN,
PLCZ1, TRPV6, TEX101, ERICH6, FRMPD2, FAM20C, ATXN7, TREH, CDH22, TUBB8, KCNA6, FAM153A, EEPD1, TSSK6, SMIM31, SPHKAP, IZUMO3, NAT2, DCAF4L1, TMEM79, GNRHR, NTNG2, LCN12, TLR7, IL5RA,
ENPP6, ALCAM, TDRD9, HAPSTR2, CPB2, C13orf46, DCST1, DEGS2, HDAC10, RAB24, C1QTNF9, PDLIM1, PRSS3, RNASE1, SPACDR, MAGEB3, FUNDC1, KCNRG, RRP9, CD27, PGAM4, ACSS1, EID3, H3C14, CNOT9,
CATSPER1
